Organism: Homo sapiens
Source: Harmonizome dataset LINCS L1000 CMAP Signatures of Differentially Expressed Genes for Small Molecules
Set type: small molecule perturbation
Association: gene-small molecule associations by differential expression of gene following small molecule perturbation
Measurement: gene expression by L1000 assay

Increased expression (21):
- DDIT4 (DNA damage inducible transcript 4)
- CEMIP (cell migration inducing hyaluronidase 1)
- LDLR (low density lipoprotein receptor)
- TRIB3 (tribbles pseudokinase 3)
- CEACAM1 (CEA cell adhesion molecule 1)
- KRT6B (keratin 6B)
- CXCL2 (C-X-C motif chemokine ligand 2)
- PI3 (peptidase inhibitor 3)
- TDO2 (tryptophan 2,3-dioxygenase)
- S100A7 (S100 calcium binding protein A7)
- HMOX1 (heme oxygenase 1)
- NAMPT (nicotinamide phosphoribosyltransferase)
- GREM1 (gremlin 1, DAN family BMP antagonist)
- ASS1 (argininosuccinate synthase 1)
- CRABP2 (cellular retinoic acid binding protein 2)
- DHCR24 (24-dehydrocholesterol reductase)
- HMGCS1 (3-hydroxy-3-methylglutaryl-CoA synthase 1)
- DHCR7 (7-dehydrocholesterol reductase)
- 1060P11.3
- LCN2 (lipocalin 2)
- INHBA (inhibin subunit beta A)

Decreased expression (11):
- TGFBR2 (transforming growth factor beta receptor 2)
- FLRT3 (fibronectin leucine rich transmembrane protein 3)
- GPC3 (glypican 3)
- LUM (lumican)
- SOX4 (SRY-box transcription factor 4)
- TFF1 (trefoil factor 1)
- SORBS3 (sorbin and SH3 domain containing 3)
- SMS (spermine synthase)
- TMSB15A (thymosin beta 15A)
- ASRGL1 (asparaginase and isoaspartyl peptidase 1)
- MATN2 (matrilin 2)

Gene set: BRD-K08438429_NNC 26-9100_PC3_24.0_h_10.0_um
